Silenced gene: CHRD
Species: Homo sapiens
Database: CM4AI KOLF21J CRISPRi Gene Perturbation Atlas, Harmonizome

Up-regulated genes (241):
FAM209B, WARS2, CACNG3, NIPA2, LRRD1, ASB5, SSMEM1, ARSH, HS3ST6, RAX2, LTA4H, ZAN, USP26, SCNN1G, GRIN3A, C11orf91, CLEC20A, TSTD2, GMCL1, PPBP, SIAH3, VWA7, SLC16A11, LZTFL1, TRDMT1,
KCNA5, ROPN1, NPAP1, MISP, SPAM1, FAM110C, GFI1B, SPMIP11, RHOJ, BTNL2, ABCA9, ASIC3, DMRTB1, ZNF230, AP3S2, ASGR2, CLDN5, SLC46A3, GALK1, PKD1L1, GPR68, HSD11B1L, PLEKHA3, HVCN1, MTNR1B,
OR9H1, GREM1, UBA2, GJC2, SLC11A1, FAM3D, PTGS1, TUBA3E, CSTA, PRODH2, FGFBP3, GPR146, RIMBP2, CT55, CLEC7A, TNFRSF10A, DCAF8L2, H3C8, CTRC, FAM177B, CTXN2, AP5B1, GBX2, SLC17A5, TPPP2,
WDR59, ANGPTL3, TMEM132D, CABP4, NPIPB9, TIGD3, CRIP1, PIP, MAGEB1, C10orf105, NSRP1, UTS2, HGD, CD68, IRX1, LRRC3, IGFBPL1, HAS1, FABP9, HHLA2, AREG, TLR4, MAGIX, FABP12, GLRA3,
GUCY2D, TEX26, MUC6, RECK, PYGM, EP300, KCND3, TMIE, BPTF, TAF6L, AKR1B15, IDI2, PCDHB12, KIF4B, RNF227, SLC22A10, TSHZ1, NMT1, CCDC83, ALDH3B2, CDC23, CST11, NR2C2AP, VTCN1, ERVV-1,
RPL22, TMEM254, EIF3CL, FIMP1, RDH16, PLVAP, UVRAG, RSPO1, GART, NPR3, TEX46, MMP3, RASGRP3, DMD, BDKRB2, IRGM, LYVE1, KCNK7, HNRNPUL1, PRSS54, PINK1, PAX7, CACNG2, FOXR1, IL12A,
PLXNA4, C5orf46, TBX6, OPALIN, PABPC1L2B, FAM90A1, MARCHF8, STX11, CCDC87, ZNF835, CAPN14, PAGE4, CYP27B1, PRRT1B, RAB20, COA8, MMP12, BIN2, UBXN8, PFKFB1, TNFSF8, SPR, SRA1, CYP17A1, N4BP1,
VCX3B, GJB5, KLHL33, GARIN1A, BOD1L2, DEPDC5, CD8B, PRSS37, ARMCX5-GPRASP2, ISCA2, FAM107A, HPGDS, USP32, TNNT1, ECM1, TEX48, CCDC27, TSPAN8, POC1A, SLC40A1, CCR10, GYS2, HIC1, PSG9, NEK7,
SLCO2A1, P2RY6, PDZD9, POTEJ, NXPH3, PRPSAP1, CD38, DIXDC1, CBX8, ATOH1, CFI, AUH, BTN3A3, OR14A16, ADM, DNTT, IL31RA, TUBB8, ACTL10, LORICRIN, TGM4, HTR4, LY6L, POU4F1, DCUN1D4,
ISL2, FMO3, RERGL, C8orf74, GNA15, LAMB2, SURF1, KLHDC1, CFAP95, ERICH3, ITGA8, LRRC63, SLC45A4, ST13, USP7, OR51I2
